Organism: Homo sapiens
Source: CM4AI KOLF21J CRISPRi Gene Perturbation Atlas, Harmonizome

Up-regulated genes (256):
ABCB11, ADAM20, ADGRD1, ADRB1, AKAP14, AKR1B10, ALDH3A1, ALOXE3, ANKRD33, APLNR, ARHGEF33, ARIH1, ASGR2, ATF4, ATL2, AVPR1A, B3GALT4, BBS2, C10orf90, C11orf87, C13orf46, C1orf141, C1orf162, C1QTNF9, C2orf78,
C8orf89, CA1, CALHM1, CAPN9, CARD14, CARD16, CARD9, CASQ1, CCDC196, CCNT1, CD22, CD300LG, CD37, CD86, CEP44, CEP57, CFAP119, CFAP144, CIB4, CIMAP1D, CLDN34, CLEC4G, CLEC6A, CNOT2, COA8,
COPZ2, CPB2, CRTAM, CST1, CTNND1, CYB561, DCAF4L1, DCTN5, DDB1, DDX25, DLX3, DMBX1, DMD, DPH1, DPY19L2, DRD2, DRD3, DUSP29, EFHB, EIF2B3, EMC4, EMID1, EMX2, ERFL, ERI1,
FAM107B, FAM181B, FAM43A, FBXL22, FCER1G, FCMR, FHOD3, FOXN4, FOXP2, FPR3, GATA2, GBP2, GGTLC2, GLDN, GOLGA8R, GP1BA, GPR132, GPR137C, GPR149, GPR37L1, GPR55, GRXCR2, GSTT2B, GUCY2D, GULP1,
GYS2, H3C13, HHLA1, HSD11B1, HTR1B, IL1RAPL2, IL23R, INSL3, IZUMO1, KCND3, KCNF1, KCNIP3, KIAA1755, KLHL1, KNTC1, KRABD5, L2HGDH, L3MBTL4, LEP, LETM1, LMOD1, LOC102724877, LRRC36, LRRN4CL, LTBP2,
LURAP1L, LY6S, LYL1, LYPD5, MAML2, MAST1, MCHR1, MGAT4D, MMD2, MMP20, MRLN, MROH2A, MROH7, MSANTD1, MSH6, MSLN, MT1G, MUC20, MUCL3, MYH4, MYOM2, NANOS2, NCF1, NELFA, NIBAN3,
NINL, NOL11, NOTCH4, NOX1, NOXA1, NRSN1, NTAQ1, NUP88, NXPE2, OAZ3, OPRD1, OPTC, OR13A1, OR1A1, OR2J2, OVOL1, P2RY6, PACSIN1, PADI6, PAGE4, PAIP2B, PCDH17, PDCD1LG2, PDGFA, PGPEP1,
PHAF1, PHETA1, PHOX2A, PIK3C2G, PIWIL3, PKHD1L1, PLA2G4E, PLAAT4, PNMA6F, PNPLA1, POU3F4, PRELID3B, PRKACA, RAB3C, RANBP17, RASD1, RAVER1, RBM44, RERE, RHPN2, RIIAD1, RIPK2, RMP64, RNF112, RNF19A,
ROPN1L, RUFY4, SAMD15, SAPCD1, SCML4, SCNN1D, SCUBE3, SDR42E1, SERPINA5, SERPINB2, SETD2, SF3B2, SH3PXD2B, SHBG, SHISA9, SLC36A3, SLC5A1, SLCO1B3, SMIM13, SMIM35, SNAI2, SOD2, SPAG6, SPINK6, SPMIP3,
SRCAP, ST6GAL1, STRC, SUCO, SYCE3, SYCP2, TAOK1, TCF21, TEKT1, THSD1, TMEM132E, TMEM212, TMEM272, TMIE, TMX1, TNFRSF13C, TNIP3, TNNI1, TNNI3K, TRPV5, TTBK1, TTC14, UPF2, USP53, WNK1,
WRN, ZNF446, ZNF45, ZNF699, ZNF770, ZNG1F

Silenced gene: KIF4A
